Organism: Homo sapiens
Source: Harmonizome dataset LINCS L1000 CMAP Chemical Perturbation Consensus Signatures
Set type: small molecule perturbation
Association: gene-small molecule associations by differential expression of gene following small molecule perturbation
Measurement: gene expression by L1000 assay

Increased expression (33):
MAP4K4, ETNPPL, HNRNPA1, DAAM2, SLC6A1, ETV1, DPYS, GSTA1, SLC7A10, PYGL, SLA, NRG1, KCND1, ALDH1L1, SPP2, KLKB1, SIRT7, SULT1A2, COPS7A, DMTF1, HGF, TLR6, CCDC33, SGK1, ADAMTSL2,
STX6, NAV3, MGMT, OSTF1, CPQ, SEPTIN4, RPS6, TBP

Decreased expression (32):
- PAFAH1B1 (platelet activating factor acetylhydrolase 1b regulatory subunit 1)
- SRC (SRC proto-oncogene, non-receptor tyrosine kinase)
- TCTA (T cell leukemia translocation altered)
- FAIM (Fas apoptotic inhibitory molecule)
- CHIT1 (chitinase 1)
- POLG2 (DNA polymerase gamma 2, accessory subunit)
- SLC29A3 (solute carrier family 29 member 3)
- FGF13 (fibroblast growth factor 13)
- PPP1CB (protein phosphatase 1 catalytic subunit beta)
- PAX5 (paired box 5)
- FABP4 (fatty acid binding protein 4)
- LRPPRC (leucine rich pentatricopeptide repeat containing)
- STAT5B (signal transducer and activator of transcription 5B)
- CCDC7 (coiled-coil domain containing 7)
- FGF23 (fibroblast growth factor 23)
- CASP5 (caspase 5)
- SCUBE2 (signal peptide, CUB domain and EGF like domain containing 2)
- SLC28A3 (solute carrier family 28 member 3)
- SCN3B (sodium voltage-gated channel beta subunit 3)
- PEG3 (paternally expressed 3)
- ABITRAM (actin binding transcription modulator)
- MRPS16 (mitochondrial ribosomal protein S16)
- SERTAD2 (SERTA domain containing 2)
- WDR82 (WD repeat domain 82)
- ANKLE2 (ankyrin repeat and LEM domain containing 2)
- TIA1 (TIA1 cytotoxic granule associated RNA binding protein)
- SNX10 (sorting nexin 10)
- ZZEF1 (zinc finger ZZ-type and EF-hand domain containing 1)
- KIF11 (kinesin family member 11)
- TRAF1 (TNF receptor associated factor 1)
- CFB (complement factor B)
- MKRN3 (makorin ring finger protein 3)

Gene list: BRD-K23220665
